# DNMT1 (DataSet_03_311)

Organism: Homo sapiens
Source: KnockTF
Method: differential expression after knockdown or knockout of a transcription factor or cofactor; direction is not given

Most changed genes, in the source's order (499):
MAGEA10, MAGEC2, TYRP1, CPE, BCHE, MFAP4, ZPLD1, CSAG1, ADH1A, FAM133A, ADGRF5, PRRX2, QPRT, CDKN1A, CES1, CD24, OLR1, SPOCK1, SFRP1, GAGE4, GDF15, MAGEA6, NPTX1, NTF3, GAGE2B,
CDH11, FST, FMO3, GAGE5, MAGEA12, LAMA5, SOHLH2, GAGE12C, SCG5, DDIT4, BST2, DIO2, GAGE12I, CCL2, GAGE12G, GAGE12J, GAGE12H, HES4, GTSF1, CD248, SCG2, PCSK9, GAGE12F, LUM, AKR1B10,
GAGE12B, TBX2, TXNIP, BGN, PROS1, RARRES2, KLF9, MAGEC1, LYPD1, TMEM98, FSTL5, MAOA, EXD2, PLPP3, PDGFRL, OSR1, SPANXD, MXD4, HBD, OXTR, MGP, INHBE, HCLS1, SOCS2, CEMIP,
HOXD11, ANGPTL2, RPS4Y1, TNFRSF11B, TMEM71, CTXN1, SNORA12, MT1X, GABARAPL1, GPNMB, GAGE2E, MAGEA3, VGF, ADM, GCSAML, EHD1, PCLO, PAGE1, FBXO32, GAGE2A, ASNS, PROCR, ATP6V0E2, DKK1, EFNB3,
CDH18, GAGE7, GAGE6, CTSH, NUPR1, HLA-DMA, IFITM1, LAGE3, ITPR1, SERPINE1, SEL1L3, TMEM52B, EBP, EEF1A2, GPD1L, IL1RAPL1, RCN3, SLC25A23, XAGE2, ELAPOR2, CA12, TUBB2B, NAP1L3, LRFN5, JAM2,
RAB26, KRT34, GSTT1, IL20RB, RHBDF2, HAS2, ARHGAP22, CHI3L1, IL27RA, MRPL36, CXCL8, PPFIBP2, TUBA4A, CCND1, SPP1, WFDC1, UCA1, ASB9, PTGS2, ARHGDIB, FIBIN, CD9, PLP1, TRNP1, ERRFI1,
PRSS3, GPRC5C, C1RL, EFEMP1, BAMBI, LY6E, PTX3, OSTF1, ALDH3A1, NMB, TMEM158, PSG5, MAGEA1, GRPR, NME3, CT83, AP1S2, MSRB1, NECTIN3, MGLL, DAZ4, IL24, NPW, GABRB1, MYC,
ECH1, ADA, ABLIM1, ID2, NFIA, HMOX1, TP53INP1, DNMT1, TMSB15A, CD70, LAMA4, ALDH5A1, CHCHD10, SLC2A4RG, ANKRD1, RPL34, PSAT1, HBE1, KHDRBS3, NLRP5, PLAT, AKR1C3, TNFSF4, IRAK3, TIMP3,
C14orf132, H2BC12, CSPG4, HSPB6, PAGE5, LPAR1, GBP2, SRGN, MX2, PAMR1, LIMS2, RPL39L, CRABP2, FLOT1, FAM107B, NTM, NXF3, HOXB5, COL4A5, TMEM119, RPS4Y2, S100A3, ANGPT1, ATP2B4, FOXO4,
MUC15, SPATA7, ZFAND2A, KCNU1, ZNF467, VASN, DPM3, PLAU, ACOX2, IL23R, TSKU, DAP, TRIML2, ASS1, RGCC, ZNF581, LMNA, SNHG32, HERC4, H2BC5, B3GALT2, TK1, CLEC3B, CCDC92, PPARG,
ADCK2, PRICKLE1, RNY4, RGMB, SIRPA, IGFBP5, CYGB, SNTB1, ST6GALNAC5, GPR162, SPANXA2, TFPI, DAAM1, SERPINE2, GIMAP2, LMO3, MIAT, COL3A1, AKR1B15, LAMB1, MIEF1, SLC44A2, EFNA1, SHROOM2, CSRP2,
TNFRSF21, ENOSF1, BNIP3, ACSL1, TSHZ3, SAT1, CDH6, PRKD1, TGFBI, GCLC, S100A10, EPAS1, CAMK2N1, FGF5, FBLN1, COL4A6, NT5E, CLIC2, H2AC6, LY96, MAGEA4, FLNC, TCEAL3, FOXRED2, TNFRSF1B,
KLHL24, NLRP2, SLC12A8, NPC1, MRGPRF, IRS1, SLC35G1, TOP6BL, MMP2, TROAP, ALDH1B1, SLIT2, SLC16A4, DUSP1, PSG9, LTBP4, CLDN11, ATL3, PGRMC1, MRS2, HMGCS1, NIPSNAP1, ID1, SLC2A6, SEMA3A,
PSG3, FAM234A, WNT5B, IGFBP3, SWAP70, SOX4, PTGS1, ALDH3A2, TCF21, TPK1, CARHSP1, FAM89A, ANXA10, BCAS4, MGST2, B3GALT6, KDM5B, CRISPLD2, GAD1, CGA, MXD3, TXLNGY, CSAG3, CEP55, DNALI1,
PLD3, KCNK2, ACP3, CCDC24, FOXR2, SDC2, HCFC1R1, ADORA1, DDIT4L, ABHD5, LGALS3BP, SUMO3, IL32, PNPO, CSF1R, DDT, THBS3, ADAMTS8, ADRB2, SYNM, LRIG1, TICAM2, ID3, ICAM2, MGMT,
DNAJC12, H2AC18, SLC16A3, PGRMC2, PSG6, CABLES2, MMP11, STAMBPL1, MRPS17, EGR1, SIDT2, TMEM45A, PPP1R3F, BATF3, HYI, TSC22D1, AAMDC, LOC285074, COA5, SAMD4A, CALM1, CDKN3, SORBS3, SPANXB1, ANKRD13A,
ZDHHC14, MCOLN2, MAGEA9B, ACAT2, MYBPH, TOX2, RGL1, TTLL12, FAM20C, INSIG1, SRRD, MOK, ITGA8, G0S2, THOC5, ABI3, RNF44, SH3GLB1, RCAN1, PECR, NUB1, PIR, TRPM4, PTRH2, MAP6D1,
GCNT3, CFB, TUBB6, SNF8, EDEM2, DLEU2, JARID2, RP9P, LPXN, CPA4, SLC35F2, SCARNA13, PLEKHA7, GAGE8, ALDH2, PHLDA1, RPL13A, FAM13B, ITGA11, PDGFD, TRPC1, OR2A9P, IFI44L, FN3KRP, IL1B,
LOC285501, GJC2, GMFG, MOAP1, TMEM47, LOC439949, MLPH, EVI2A, HSPA1A, ZNF648, SCO2, PCMTD1, MACROD1, TMTC2, DAB2, THAP10, ENKD1, TRMT5, SERPINF1, NRGN, RAB3B, ITGA3, REPIN1, H2AC25, CCM2,
CDK5, DAG1, FAM174B, ANKRD29, H2AC19, GPAT3, ASF1A, SOCS1, ABI3BP, VPS29, ZNF22, PTN, ATOSA, RAC2, NAT14, SPSB3, RPS19BP1, TMTC1, CD55, CDKN2D, RNASEH2A, ISG15, SLC9A9, HOPX
